Gene set: TLK1
Species: Homo sapiens
Database: Harmonizome dataset LINCS L1000 CMAP CRISPR Knockout Consensus Signatures
Description: tousled-like kinase 1. The protein encoded by this gene is a serine/threonine kinase that may be involved in the regulation of chromatin assembly. The encoded protein is only active when it is phosphorylated, and this phosphorylation is cell cycle-dependent, with the maximal activity of this protein coming during S phase. The catalytic activity of this protein is diminished by DNA damage and by blockage of DNA replication. Three transcript variants encoding different isoforms have been found for this gene. [provided by RefSeq, Nov 2011] (NCBI Entrez Gene Database, 9874)
Link: https://ncbi.nlm.nih.gov/gene/9874
Set type: gene perturbation
Association: gene-gene associations by differential expression of gene A following perturbation of gene B
Measurement: gene expression by L1000 assay

Increased expression (250):
EIF5A, FOXF1, GJA1, DNAJA3, LPAR6, FN1, MBOAT7, FHL1, XIC, CXADR, SRC, TBX3, MMD, FLNA, DMBT1, RCBTB2, GRB7, GUCY1A1, PLA2G2A, LGALS2, LGALS13, S100A10, IFRD2, FOXF2, SLC4A4,
ROBO1, TFPI2, LYZ, PLEKHA5, DUSP3, CEACAM6, ACP3, ALDH7A1, NELL1, AK4, MITF, GPX1, NAV2, ACP5, CERT1, ID1, COG7, EPAS1, REG1A, PLEKHM1, MAOA, REG3A, NLRP2, ENC1, DYNC1LI2,
IFI6, TUBB2A, ARNT2, LOXL2, MXI1, EPCAM, NEAT1, SFRP1, ACVR1B, PPP1R3C, RHOBTB3, TMC5, VAMP8, GNG11, IFI44, AGR2, LMO3, WFDC1, PSAP, LYPD1, FZD5, IFI44L, SHC1, TNFAIP2, GALNT6,
APLP2, TMEM164, ABR, UNC13B, EIF2S3, CADM1, RAP2A, AXL, TFPI, LAMP3, TNS3, IFI16, GANAB, MEIS2, PLPP3, FNBP1L, ACKR3, RNF167, HELLS, PON2, TSC22D1, DHRS11, YIPF5, ZNF160, DKK3,
NDFIP1, PRKACB, COL7A1, KLK3, SEMA6A, GTF2H3, ABCC1, WNT5A, TNFSF10, TMEM100, MAGT1, COLEC12, HEXB, IL1RN, CDH1, SLC25A46, CRK, NT5C2, IARS2, ISG15, ADD3, DIO2, TCEAL9, CASP1, DIAPH2,
RIN2, ALDH2, OLFM4, TCIM, AKR1B10, RSAD2, PDZRN3, CD52, ATP9A, ASH2L, HOXB13, PITX1, PRR11, DDX42, ACTG2, ATP2B4, ATP8B1, FGFR3, GULP1, PNRC1, SIK1, TDP2, CANX, TMPRSS2, LGALS1,
SLC6A8, AP1S1, CD34, MAFB, ZBTB38, PDZK1IP1, CORO1C, NR4A1, CTSS, TAGLN2, SLC16A1, PAICS, TOMM20, MTMR11, LIN28A, NRGN, TGM2, CPM, NDNF, SI, TFAP2C, KYNU, DUOX2, RSL1D1, EPHX1,
NANOG, CLEC2B, SAT1, SMAD6, VDAC1, BEX4, GM2A, AKAP1, PCTP, IDO1, RAPGEFL1, NR1D2, COPA, NXN, ADH5, COL4A5, GCNT3, CYBB, CNN3, ERAP2, DCAF7, CLEC7A, VAMP7, PTPRM, CX3CL1,
FBLN1, RFNG, SNX7, PCYOX1, RIOK3, LRP4, NPAS2, EFNB2, C1orf116, YAP1, RGS20, GNS, PDIA3, STEAP1, SOD2, EZR, DCT, MAP4K3, ABCA1, MCTP1, AP1S2, CALD1, MN1, CSRP3, DPP4,
MX2, CEBPB, P3H2, TRIB2, PPP2CB, BCL11A, ARF3, ATF3, CD44, BTG3, CD36, BIRC3, GAPDH, MLPH, MMP12, PYGB, ABCC3, PLOD2, PTPN1, GPRC5C, ATP5PD, BPHL, CES1, CPE, LDLR

Decreased expression (249):
PCNA RPS4Y1 IGFBP2 APOD PCCB EIF1AY SELENOP CHD7 STK26 RCAN1 SCGB1D2 PUF60 ZIC1 THBS2 KDM5D LTF KRT14 DNAJC6 APMAP TCN1 ME1 AEBP1 MNAT1 CFH FGF9
BGN TAGLN NEFM CST7 HMGCS1 SF3A2 RGCC HOXC6 SYT1 DDX3Y HBD SCGB2A2 MFAP5 SERPING1 CYFIP2 IKZF1 CXCL12 SLC38A1 ASPN OXTR CLU IDI1 GATM NFASC INHBA
SERTAD2 SERPINA3 PWP1 HOXC10 GRIA2 CCN2 CTSG CD58 STK10 MB CA12 MAP1A CEL ASNS FOXO1 TENT5A SKP2 SUSD6 LSM5 LTBP2 ASS1 CALB1 BACH2 STK17A VAMP1
CXCL6 RBPJ SPRED2 STC2 NIT2 MICU2 PLAAT3 PHYH COL3A1 COX7A1 TFF3 DST CDC20 TBC1D19 TCL1A INSR TDO2 CLEC11A AZU1 TFR2 DUSP2 HMGB2 KRT23 GAL RNASE1
ERBB2 CD81 ARG1 MAGEA3 EHHADH FGB TAC1 TCF7L1 FAM3C UGT8 GTF3A MATN2 TIMP1 BMAL1 TNFAIP6 ARHGDIB ALOX5AP ITPRID2 NAT1 ENPP4 CRYAB DDX11 MAP7 COMP SEL1L3
GAS1 UXT EFHD1 CST6 KRT17 SNAP25 PKN1 LEPR IGLL1 ACSL1 ACAT1 SERPINF1 S100P PLCG2 RAPGEF5 BAG2 GBA1LP RARRES2 ACTN4 PTPRZ1 BPGM HCLS1 LMCD1 CXCL8 SLC75A1
PRTN3 SYBU MFAP3L XCL1 FMO3 OLFML2B NAV3 RTN2 CYP26B1 DCLK1 PMCH PCSK6 ELMO1 CCL21 RORA STAB1 XYLT1 RADX CHTOP ELP1 SERPINA5 C1QB AGTR1 TMEM131L VSNL1
ZNF22 DCP1A POLR2I VPS4B SLPI SSH1 CXCL5 AK1 MAGEA12 NES ADCY7 CYP4F3 TPD52L1 FASTKD3 ELANE BBOX1 MYB COBL STK17B MXRA5 VGLL3 NELL2 ERMP1 PCOLCE GYG1
ISLR UAP1 TMEM204 ABAT CHGB TMEM176B SLC27A2 STMN2 DCPS TM6SF1 SPEN PFDN4 BPI CDK14 ZBED2 NOP56 TRPM3 CALCA TRIB3 TM2D3 CEACAM8 TBCB MSL2 LAMA2 ARMCX6
PCBP4 IFITM2 SCRG1 MGP RAP2C ERVMER34-1 TMEM267 RNASE3 NRN1 VRK1 SLC25A38 HSPA2 SLC2A1 NLGN4Y GFI1 HS3ST1 C8B MAGI1 EIF4A3 CLIC3 KBTBD2 RNPS1 MCM5 CIAO3
